Gene set: foliosidine-3739
Species: Homo sapiens
Database: Harmonizome dataset CMAP Signatures of Differentially Expressed Genes for Small Molecules
Set type: small molecule perturbation
Association: gene-small molecule associations by differential expression of gene following small molecule perturbation
Measurement: gene expression by microarray

Increased expression (99):
- AAGAB (alpha and gamma adaptin binding protein)
- ACTA1 (actin alpha 1, skeletal muscle)
- ADM2 (adrenomedullin 2)
- AGAP2 (ArfGAP with GTPase domain, ankyrin repeat and PH domain 2)
- AKAP4 (A-kinase anchoring protein 4)
- AKAP5 (A-kinase anchoring protein 5)
- APOL6 (apolipoprotein L6)
- ARNT2 (aryl hydrocarbon receptor nuclear translocator 2)
- B9D1 (B9 domain containing 1)
- C1S (complement C1s)
- CA12 (carbonic anhydrase 12)
- CA9 (carbonic anhydrase 9)
- CCL27 (C-C motif chemokine ligand 27)
- CD1A (CD1a molecule)
- CD80 (CD80 molecule)
- CEMP1 (cementum protein 1)
- CHST5 (carbohydrate sulfotransferase 5)
- CLBA1 (clathrin binding box of aftiphilin containing 1)
- CLCN4 (Cl-/H+ antiporter 4)
- COL1A1 (collagen type I alpha 1 chain)
- CPEB3 (cytoplasmic polyadenylation element binding protein 3)
- CREB3L1 (cAMP responsive element binding protein 3 like 1)
- CYSLTR2 (cysteinyl leukotriene receptor 2)
- DDN (dendrin)
- DKFZP434C153
- DNAH17 (dynein axonemal heavy chain 17)
- DNAJB12 (DnaJ heat shock protein family (Hsp40) member B12)
- DNAJC16 (DnaJ heat shock protein family (Hsp40) member C16)
- DOCK9 (dedicator of cytokinesis 9)
- DOK4 (docking protein 4)
- DUOX1 (dual oxidase 1)
- ECE1 (endothelin converting enzyme 1)
- EFNB3 (ephrin B3)
- ERC2 (ELKS/RAB6-interacting/CAST family member 2)
- EVX1 (even-skipped homeobox 1)
- FAM174B (family with sequence similarity 174 member B)
- FLJ11292
- FLJ22184
- FYB1 (FYN binding protein 1)
- GADD45G (growth arrest and DNA damage inducible gamma)
- GGA1 (golgi associated, gamma adaptin ear containing, ARF binding protein 1)
- GJA9 (gap junction protein alpha 9)
- GPR157 (G protein-coupled receptor 157)
- GPR19 (G protein-coupled receptor 19)
- GRIK3 (glutamate ionotropic receptor kainate type subunit 3)
- GYPC (glycophorin C (Gerbich blood group))
- HHAT (hedgehog acyltransferase)
- IL1RAPL2 (interleukin 1 receptor accessory protein like 2)
- KIAA0319L (KIAA0319 like)
- LRP1 (LDL receptor related protein 1)
- LRRK1 (leucine rich repeat kinase 1)
- MAP3K13 (mitogen-activated protein kinase kinase kinase 13)
- MED25 (mediator complex subunit 25)
- MEF2D (myocyte enhancer factor 2D)
- MPPE1 (metallophosphoesterase 1)
- MST1 (macrophage stimulating 1)
- MYB (MYB proto-oncogene, transcription factor)
- MYL11 (myosin light chain 11)
- NOX1 (NADPH oxidase 1)
- NPC1 (NPC intracellular cholesterol transporter 1)
- OPRL1 (opioid related nociceptin receptor 1)
- PALM (paralemmin)
- PGAP3 (post-GPI attachment to proteins phospholipase 3)
- PLXND1 (plexin D1)
- PNMA8A (PNMA family member 8A)
- POU2F2 (POU class 2 homeobox 2)
- POU5F1B (POU class 5 homeobox 1B)
- PRMT8 (protein arginine methyltransferase 8)
- PTGS1 (prostaglandin-endoperoxide synthase 1)
- PTPN21 (protein tyrosine phosphatase non-receptor type 21)
- R3HCC1L (R3H domain and coiled-coil containing 1 like)
- RAB6A (RAB6A, member RAS oncogene family)
- RASGRF1 (Ras protein specific guanine nucleotide releasing factor 1)
- RDH16 (retinol dehydrogenase 16)
- REC8 (REC8 meiotic cohesin complex component)
- SELPLG (selectin P ligand)
- SGCD (sarcoglycan delta)
- SLC25A30 (solute carrier family 25 member 30)
- SLC35D1 (solute carrier family 35 member D1)
- SLC46A3 (solute carrier family 46 member 3)
- SLCO5A1 (solute carrier organic anion transporter family member 5A1)
- SOX21 (SRY-box transcription factor 21)
- SYNE1 (spectrin repeat containing nuclear envelope protein 1)
- TBXT (T-box transcription factor T)
- TGM4 (transglutaminase 4)
- TMPRSS2 (transmembrane serine protease 2)
- TRPA1 (transient receptor potential cation channel subfamily A member 1)
- TRPM3 (transient receptor potential cation channel subfamily M member 3)
- UBE2I (ubiquitin conjugating enzyme E2 I)
- UBR2 (ubiquitin protein ligase E3 component n-recognin 2)
- UBR4 (ubiquitin protein ligase E3 component n-recognin 4)
- USP22 (ubiquitin specific peptidase 22)
- WNT5B (Wnt family member 5B)
- XRCC4 (X-ray repair cross complementing 4)
- XYLB (xylulokinase)
- ZEB1 (zinc finger E-box binding homeobox 1)
- ZFP36L2 (ZFP36 like 2 zinc finger CCCH-type)
- ZNF235 (zinc finger protein 235)
- ZNF287 (zinc finger protein 287)

Decreased expression (98):
- ABL2 (ABL proto-oncogene 2, non-receptor tyrosine kinase)
- AHSG (alpha 2-HS glycoprotein)
- AIPL1 (AIP like 1 HSP90 co-chaperone)
- ALDH2 (aldehyde dehydrogenase 2 family member)
- APH1B (aph-1B gamma-secretase subunit)
- ARL15 (ARF like GTPase 15)
- ARMCX4 (armadillo repeat containing X-linked 4)
- ARSB (arylsulfatase B)
- BDKRB1 (bradykinin receptor B1)
- BTF3P12 (basic transcription factor 3 pseudogene 12)
- CAMK4 (calcium/calmodulin dependent protein kinase IV)
- CDK3 (cyclin dependent kinase 3)
- CDKL3 (cyclin dependent kinase like 3)
- CGREF1 (cell growth regulator with EF-hand domain 1)
- CHRNA10 (cholinergic receptor nicotinic alpha 10 subunit)
- CHRNA6 (cholinergic receptor nicotinic alpha 6 subunit)
- CHRNB1 (cholinergic receptor nicotinic beta 1 subunit)
- CREB5 (cAMP responsive element binding protein 5)
- CUZD1 (CUB and zona pellucida like domains 1)
- DAPK3 (death associated protein kinase 3)
- DIO3 (iodothyronine deiodinase 3)
- DLK2 (delta like non-canonical Notch ligand 2)
- ELAVL3 (ELAV like RNA binding protein 3)
- FAAP100 (FA core complex associated protein 100)
- FKRP (fukutin related protein)
- FRMD1 (FERM domain containing 1)
- GAL3ST4 (galactose-3-O-sulfotransferase 4)
- GAN (gigaxonin)
- GBP2 (guanylate binding protein 2)
- GCNT1 (glucosaminyl (N-acetyl) transferase 1)
- GTF2H4 (general transcription factor IIH subunit 4)
- GTF2I (general transcription factor IIi)
- H2AJ (H2A.J histone)
- H3C3 (H3 clustered histone 3)
- HIVEP3 (HIVEP zinc finger 3)
- HSD17B8 (hydroxysteroid 17-beta dehydrogenase 8)
- IL17RB (interleukin 17 receptor B)
- IL22 (interleukin 22)
- IQSEC2 (IQ motif and Sec7 domain ArfGEF 2)
- KCNMB4 (potassium calcium-activated channel subfamily M regulatory beta subunit 4)
- KCNS1 (potassium voltage-gated channel modifier subfamily S member 1)
- KLC2 (kinesin light chain 2)
- LMO2 (LIM domain only 2)
- LMTK1 (lemur tail kinase 1)
- LOC100287590
- LRP4 (LDL receptor related protein 4)
- MINDY1 (MINDY lysine 48 deubiquitinase 1)
- MNX1 (motor neuron and pancreas homeobox 1)
- MRM1 (mitochondrial rRNA methyltransferase 1)
- MT1M (metallothionein 1M)
- MTMR12 (myotubularin related protein 12)
- NPFFR1 (neuropeptide FF receptor 1)
- NPIPB15 (nuclear pore complex interacting protein family member B15)
- NT5M (5',3'-nucleotidase, mitochondrial)
- NTSR1 (neurotensin receptor 1)
- ONECUT2 (one cut homeobox 2)
- OR12D2 (olfactory receptor family 12 subfamily D member 2)
- PARD6A (par-6 family cell polarity regulator alpha)
- PCBP3 (poly(rC) binding protein 3)
- PCOLCE (procollagen C-endopeptidase enhancer)
- PDGFRL (platelet derived growth factor receptor like)
- PIGQ (phosphatidylinositol glycan anchor biosynthesis class Q)
- PIM2 (Pim-2 proto-oncogene, serine/threonine kinase)
- PIN1P1 (peptidylprolyl cis/trans isomerase, NIMA-interacting 1 pseudogene 1)
- PLCG2 (phospholipase C gamma 2)
- PLEKHG6 (pleckstrin homology and RhoGEF domain containing G6)
- PLPPR1 (phospholipid phosphatase related 1)
- PMCHL1 (pro-melanin concentrating hormone like 1 (pseudogene))
- PODNL1 (podocan like 1)
- PODXL2 (podocalyxin like 2)
- PRR4 (proline rich 4)
- RAB30 (RAB30, member RAS oncogene family)
- RALGPS1 (Ral GEF with PH domain and SH3 binding motif 1)
- RIPK1 (receptor interacting serine/threonine kinase 1)
- SELL (selectin L)
- SIX3 (SIX homeobox 3)
- SLC10A1 (solute carrier family 10 member 1)
- SLC16A6 (solute carrier family 16 member 6)
- SLC22A14 (solute carrier family 22 member 14)
- SLC3A1 (solute carrier family 3 member 1)
- SLC68A1 (solute carrier family 68 member 1)
- SLN (sarcolipin)
- SMPD2 (sphingomyelin phosphodiesterase 2)
- SP1 (Sp1 transcription factor)
- SP4 (Sp4 transcription factor)
- SPANXC (SPANX family member C)
- STRN (striatin)
- SYCP2 (synaptonemal complex protein 2)
- TCP10L3 (t-complex 10 like 3 (pseudogene))
- TICAM1 (TIR domain containing adaptor molecule 1)
- TMEM74B (transmembrane protein 74B)
- TRIM9 (tripartite motif containing 9)
- TRNAU1AP (tRNA selenocysteine 1 associated protein 1)
- YJU2 (YJU2 splicing factor homolog)
- ZNF222 (zinc finger protein 222)
- ZNF415 (zinc finger protein 415)
- ZNF480 (zinc finger protein 480)
- ZNF516 (zinc finger protein 516)
